CPC005 A375 24H-triamcinolone-10.0
Homo sapiens, Enrichr library LINCS L1000 Chem Pert

Set type: genes differentially expressed after treatment with a drug or compound
Resource: https://clue.io/

Up-regulated or higher (49):
NPM1, MYO1F, ADCY9, ABCC8, CCNH, ADH5, GRIN1, CYB561, CEP164, FMO2, CYP2E1, ZBTB3, CCR9, CENPN, ITGA2B, STK39, ASXL2, ITGA2, ATG4A, HAB1, CDC14B, CES2, FAM149B1, AKAP13, TMEM230,
PPP1R17, HLA-DRA, PCCB, BIRC5, CLN5, AGPAT5, CYP1A2, FBXL12, AKR1C3, KRT31, ENPP1, TMEM59L, TBX10, PLA2G2E, MROH9, ARF6, COLQ, ELK4, LAP3, DNAH3, PCM1, ALDH9A1, VIPAS39, FAM234B

Down-regulated or lower (41):
BLOC1S1, ABCA5, IL12A, TOR1AIP1, STAMBP, HSPG2, RGS10, AKT1, IL11RA, AFF1, IDUA, CHRNA3, RGS9, HSPA1L, PDS5A, NPY, DDX49, C6orf62, BLNK, AP3S2, TMT1A, LHX1, ALDH7A1, ZKSCAN4, IGFBP6,
TAF6, ST3GAL5, CDKN2D, CALY, GM2A, CCDC92, HESX1, LYRM1, RREB1, PTPN1, EIF4E, NOX1, ALDH3A2, LAMB4, AOAH, PTPN21
